# calcium folinate-3703

Organism: Homo sapiens
Source: Harmonizome dataset CMAP Signatures of Differentially Expressed Genes for Small Molecules
Set type: small molecule perturbation
Association: gene-small molecule associations by differential expression of gene following small molecule perturbation
Measurement: gene expression by microarray

Increased expression (99):
ACAN AGFG2 AIM2 AKAP8L AMELX ARC ARHGEF4 ARSD ATP8A2 BAX CCDC57 CCL23 CLUHP3 CNPY4 CYP2C9 DESI2 DGKQ DMRT1 DNAJB5 DNMT3A DOCK10 DPP4 DUOX2 ECE1 EIF4EBP2
EMC3 FBXO31 FBXO40 FGF1 FGFR1 FOSL2 FRMD4A GABBR2 GABRR2 GARNL3 GAST GDAP1 GPR137 GPR68 GPX3 GRK2 GRK3 H3C8 H4C4 HBE1 HLA-DOA HOXB7 IDS IL17RC ITGB3
JAK3 KCNF1 KIAA0087 KLK7 LAT2 LOC100294391 MEP1B MLC1 MMP17 MT3 MTCL2 MYT1 NAG18 NPIPB15 NPY2R NUDT7 ODAD2 PATJ PICALM PRB4 PRKACA PTBP3 QPCTL RAB6A RXRB
SCD SDHB SFTPB SLC13A2 SLC1A6 SLC9A7 SPANXC SPHK2 ST3GAL6 ST6GALNAC4 STAT2 SULT1E1 SYMPK TBC1D1 TFAP2B TMEM259 TNS1 TRIL TRIO TSHR UBR2 XPNPEP1 ZFP36L2 ZNF407

Decreased expression (96):
ACTR8 ALPK1 ARID3A ASPHD1 ASPN BACH2 BCL11B BTF3P12 C1QTNF3 C8orf44 CA9 CAMKMT CD3D CD70 CEP41 CLBA1 CLEC4E CNIH3 COL16A1 COLGALT2 CORO2A CPLANE1 CREB5 DBNDD1 DZANK1
ENO3 EPHA4 ERMAP ETV6 FGL1 FKRP FLRT3 FLVCR2 FMO4 GCNT2 GDPD3 GMEB1 H3C11 HSPA1L IPO8 IRF2BP1 ISL1 KIAA1549L KYAT1 LEFTY1 LIME1 LIPG LNPEP LOC157562 LYPD3
MBNL3 MFSD6 MMP3 MOXD1 MTERF4 NAALAD2 NDP NPHP1 NPR3 NSUN6 OPRPN PCDH17 PDE8B PDZK1 PEX26 PODNL1 PRAMEF11 PRB3 PRELID3A PRR15L RAB36 RAB3A REM1 SAYSD1 SERPINB2
SLC46A3 SLC66A1 SLC68A1 SLITRK5 SNTG1 SYCE1L TINAGL1 TMSB15A TNFAIP3 TRPV1 TSNAXIP1 UNC119 WDR82 WNT10B ZC3H12A ZCWPW1 ZNF141 ZNF219 ZNF639 ZNF702P ZNF76
